Set: CPC006 RMGI 6H-vorinostat-11.1
Species: Homo sapiens
Database: Enrichr library LINCS L1000 Chem Pert
Set type: genes differentially expressed after treatment with a drug or compound
Resource: https://clue.io/

Up-regulated or higher (124):
PLPP1, AMACR, IDH1, ARFIP2, GUSBP11, CRYGA, LHCGR, ARHGAP28, BBIP1, EXOG, RAB11FIP2, ATP6V0A2, HUNK, DENR, ABRAXAS2, ESRRA, HBS1L, ACOX1, PKLR, KCNH6, HADHA, CCKAR, ISYNA1, CAPNS1, B3GALT4,
CPNE3, CMPK1, C6orf62, CACNA1I, TCF20, CREB1, ITSN1, ART3, NPEPL1, GINS3, CACNB2, FSHB, SOX11, ITGA10, ITCH, CTSS, IGHA1, MAP3K4, RGS5, CLOCK, REEP4, COL18A1, PLS1, HUS1, EDA2R,
CD44, GNAQ, CAPRIN1, CTNNA1, PLXNA1, AFF1, COPS7B, ANXA11, CIB2, GOLGA1, MTERF3, TIMELESS, CEP97, DST, AKR1C3, APEH, MAPKAPK5, ACADL, EID1, PROS1, DNAH3, CCNA1, C1orf35, ICAM3, COPS8,
GABBR1, CORO1A, ITGA8, CBLL1, RIPOR1, CLDN18, CAPN9, RREB1, OTUB1, APBB2, GALNT3, APBA1, CGREF1, PATJ, ATP5MJ, ALAS1, WSB2, VCAM1, ERG28, CHRDL1, ARHGAP26, RBM6, GADD45A, PAGR1, AP3B1,
ALMS1, ACAT2, NFE2L2, KAZN, DSG2, ATF4, ATRX, CYP1A2, ZNF586, APOE, ATP6AP2, STK10, WNT7A, DR1, ARSD, CA12, PLXND1, RPA1, CCDC144A, ARID1A, PDS5A, HCG4B, GTF2E2, BCL7B

Down-regulated or lower (71):
- TCERG1 (transcription elongation regulator 1)
- ZYX (zyxin)
- CAND1 (cullin associated and neddylation dissociated 1)
- HEATR1 (HEAT repeat containing 1)
- HRC (histidine rich calcium binding protein)
- ZNF783 (zinc finger protein 783)
- NOX4 (NADPH oxidase 4)
- CTNND1 (catenin delta 1)
- LILRB3 (leukocyte immunoglobulin like receptor B3)
- APOBEC3G (apolipoprotein B mRNA editing enzyme catalytic subunit 3G)
- DDX18 (DEAD-box helicase 18)
- CCT2 (chaperonin containing TCP1 subunit 2)
- HAVCR1 (hepatitis A virus cellular receptor 1)
- ADGRE5 (adhesion G protein-coupled receptor E5)
- ZNHIT6 (zinc finger HIT-type containing 6)
- TOX4 (TOX high mobility group box family member 4)
- MMP2 (matrix metallopeptidase 2)
- CCNB1 (cyclin B1)
- ARID4B (AT-rich interaction domain 4B)
- EAF2 (ELL associated factor 2)
- ACSBG1 (acyl-CoA synthetase bubblegum family member 1)
- DTNA (dystrobrevin alpha)
- SASH3 (SAM and SH3 domain containing 3)
- BTBD8 (BTB domain containing 8)
- CCHCR1 (coiled-coil alpha-helical rod protein 1)
- BBIP1 (BBSome interacting protein 1)
- KNG1 (kininogen 1)
- ARF6 (ARF GTPase 6)
- SH3BP5 (SH3 domain binding protein 5)
- NHLRC2 (NHL repeat containing 2)
- RAC2 (Rac family small GTPase 2)
- CDK5RAP3 (CDK5 regulatory subunit associated protein 3)
- CLIP1 (CAP-Gly domain containing linker protein 1)
- ZNHIT2 (zinc finger HIT-type containing 2)
- PLCE1 (phospholipase C epsilon 1)
- CRYBB1 (crystallin beta B1)
- ZSCAN12 (zinc finger and SCAN domain containing 12)
- KCNK5 (potassium two pore domain channel subfamily K member 5)
- HINT1 (histidine triad nucleotide binding protein 1)
- EEF1E1 (eukaryotic translation elongation factor 1 epsilon 1)
- HFE (homeostatic iron regulator)
- CASP3 (caspase 3)
- ZNHIT3 (zinc finger HIT-type containing 3)
- CASP1 (caspase 1)
- EVL (Enah/Vasp-like)
- CAPZB (capping actin protein of muscle Z-line subunit beta)
- ASGR1 (asialoglycoprotein receptor 1)
- CAPZA2 (capping actin protein of muscle Z-line subunit alpha 2)
- AASS (aminoadipate-semialdehyde synthase)
- LILRA2 (leukocyte immunoglobulin like receptor A2)
- FSD1 (fibronectin type III and SPRY domain containing 1)
- CCNH (cyclin H)
- ZNF79 (zinc finger protein 79)
- ZSCAN16 (zinc finger and SCAN domain containing 16)
- JPT2 (Jupiter microtubule associated homolog 2)
- KRT19P2 (keratin 19 pseudogene 2)
- CYP2A7P1 (cytochrome P450 family 2 subfamily A member 7 pseudogene 1)
- TPI1 (triosephosphate isomerase 1)
- FDFT1 (farnesyl-diphosphate farnesyltransferase 1)
- CDKN1B (cyclin dependent kinase inhibitor 1B)
- RPL29 (ribosomal protein L29)
- GMFB (glia maturation factor beta)
- P3H2 (prolyl 3-hydroxylase 2)
- DMAC2L (distal membrane arm assembly component 2 like)
- EYA2 (EYA transcriptional coactivator and phosphatase 2)
- PGRMC1 (progesterone receptor membrane component 1)
- COA3 (cytochrome c oxidase assembly factor 3)
- CNOT6 (CCR4-NOT transcription complex subunit 6)
- ZNF787 (zinc finger protein 787)
- IL13RA1 (interleukin 13 receptor subunit alpha 1)
- CRIPT (CXXC repeat containing interactor of PDZ3 domain)
